Ewing Sp-2509 Kdm1A Lsd1 GSE118870 1
Homo sapiens, Enrichr library RNAseq Automatic GEO Signatures Human

Study: GSE118870
Set type: genes differentially expressed between conditions of a GEO RNA-seq study

Up-regulated or higher (249):
TFG, ASAP3, NCR3LG1, AMOT, TOMM6, GPR20, NECAB1, PLSCR4, C18orf54, LRRC19, FBN2, LAMA3, GTF2IP1, C8orf88, H2BW2, TARBP1, SLC37A3, TDO2, ABHD3, EGFR, FAM13C, SOBP, WNK3, TFAP2B, KCNE3,
SLX1B, ARHGAP42, H1-12P, PCTP, HBP1, ACTR10, DNMT3B, MT-ND3, BCL2L13, PCYT1B, IFT80, LMBR1, TLL1, FAM3B, HAGHL, CCDC28B, OXR1, TMEM263, LANCL1, ENPP1, FSBP, TJP1, NRG4, DPY19L4, NECTIN3,
CPNE3, LNP1, DUXAP9, HSPB6, CCDC117, DUSP22, NYNRIN, RPL21P75, ATP2C2, INSR, DNM1, ACVR2B, CKMT2, CTD-2369P2.12, TSPAN6, VIPR1, GPR153, NAF1, ARID2, CD276, KLF9, C4BPA, ETFA, TTC33, MYO1D,
SNX18P3, NPY1R, TMEM92, S1PR5, GABRB1, ATP23, BTBD8, VASN, RP11-1094M14.8, TLR2, WNT3, COL2A1, MSRB2, SIRPA, MIB1, SPIN4, SLC40A1, SNAP25, SENP7, HOXD13, RP11-173M1.5, GM2A, AKR1C1, MATCAP2, MED28,
CYP17A1, NHS, MARK1, PHETA1, SKAP2, RPS16, SYNE2, ARHGEF6, WIPF1, CTD-2062A1.2, USP30, RASL12, KAZALD1, RGS7BP, CD46, DARS2, FAM217B, RASSF4, AACS, PIP4P2, RAD54B, AMACR, P4HA1, GNE, UBXN7,
ANXA6, VASH2, FAM117B, STON1, SMAD5, PEMT, DENND1B, IARS2, TRIB1, IGDCC4, PRTG, PMS2P7, FREM1, RALGPS2, EHHADH, ZFYVE9, SLC44A2, GYG2, GATAD1, BIN1, CTDSP2, CDRT4, BCKDHB, GTF2IP4, ARMCX1,
BNIP3L, CRACD, ZCCHC24, POT1, E2F5, PTER, ATP6V1G2-DDX39B, RAB3D, SESTD1, TXNRD3, TCAF1, GDF6, RP11-50E11.2, SPATA25, ARHGEF9, PDCD6IP, EDIL3, H6PD, SMYD3, CRISPLD1, PSD3, CLTCL1, RP11-705C15.2, CIBAR1, RP11-108K14.8,
NBEAP3, SEMA4C, RPS6KA1, DZIP3, RORB, SDK1, CNTLN, HDAC8, PCLO, RTN4RL2, AADAT, NXT2, ANKRD46, GOLGA6L5P, PEX11A, TATDN3, DASS-161H22.6, TASOR, PDGFRB, KIZ, COL25A1, VEGFA, BLOC1S5-TXNDC5, PTGER3, PTP4A1P3,
ACVR2A, SPAG16, OSGEPL1, LBR, ACOT13, PDE1A, TUBD1, ZNF217, PHYHIPL, JUP, CXCR4, CHN1, TRIQK, ITGAX, SH3BP1, DHX32, RP11-814E24.3, MCTS2, MAOA, LAMA5, CCDC6, AC004076.7, ADAMTSL5, TMEM72, VPS33A,
CPLANE1, NREP, PHKA1, CYP1B1, ATXN7L3B, FHIP1A, AKT3, CECR2, IFT70B, EBAG9, AL589743.1, TMEM192, XK, H4C15, CLGN, C1orf21, CNTN6, IMPDH1, STRADB, ADGRA3, GK, BCAT2, RAB3C, MRC2

Down-regulated or lower (250):
ABRACL, ABTB3, AC004813.1, AC008810.1, AC016739.2, AC091304.1, AC109486.1, AC243587.1, ACVR1, ADD2, AL135745.1, AL590235.1, ANKRD30BL, ANXA1, ANXA2, AP000275.65, ARHGAP18, ARPC2, AUTS2, BCL11A, BCR, BIK, BUD13, C11orf52, C2CD2L,
CACNA1C, CAPG, CAPZB, CARMIL2, CASP4, CCDC86, CD44, CD68, CDC50B, CDCA7L, CDH6, CENATAC, CGAS, CLEC18C, CLSPN, CMBL, CNKSR2, CNNM1, COPS7A, CPT1A, CRMP1, CSMD2, CTB-79E8.3, CTD-2031P19.4, CTD-2270N23.1,
CTD-3214H19.16, CTTN, CUBN, CUX2, CYB561, DBX2, DCDC2B, DIXDC1, DLG2, DNAJA4, DOCK10, DTNA, EED, EEF1A1P19, EEF1B2P3, EIF1AD, EIF1AXP1, EIF5B, EMP1, ENC1, ENDOD1, ENOX1, EPHA5, ERRFI1, ESRRA,
EVI2B, EVX2, EXOC6B, EZR, FERMT3, FJX1, FOSL1, FRK, FRMD6, FZD4, GAD1, GADD45A, GALNT3, GALNT9, GATA2, GLIPR1, GPR176, GSG1, H1-1, HAAO, HIPK2, HIVEP2, HLA-V, HMGN2P5, HNRNPA1P10,
HNRNPAB, HNRNPCP1, HNRNPUL2, HOXD10, HRH1, HSP90AB3P, IPPK, ITGB1P1, JAG1, KCMF1, KDM2A, KIRREL1, KLHL14, LAYN, LLPH, LRAT, LRRC4, LY96, LYPD1, MAFK, MICB, MICOS10-NBL1, MLKL, MRPL21, MSRA,
MYLK2, MYO1E, NAV3, NCAM2, NEB, NSUN5, OCIAD2, PACS1, PCDHB15, PDLIM7, PFKFB3, PICALM, PINLYP, PITPNC1, PKIB, PKP1, PLEKHA6, PLK3, PLPP3, PNN, PPFIA1, PPME1, PPT2-EGFL8, PTHLH, PTPRE,
PTS, QNG1, RAET1E, RASSF1, RBFOX1, RCN3, RELT, RGPD6, RP11-1113L8.6, RP11-244H3.4, RP11-287D1.3, RP11-330M2.4, RP11-572P18.1, RP11-577H5.1, RP11-745O10.4, RP11-77K12.1, RPIA, RPL14P1, RPL23AP64, RPL41P5, RPL7P23, RPLP0P6, RPS10-NUDT3, RPS20, RSPO3,
RUSC2, SAMD11, SART1, SEC14L2, SERPINB8, SETP14, SHB, SHISA6, SLAIN1, SLC18A2, SLC20A2, SLC47A1, SLCO3A1, SLIRP, SMAD9, SPCS2, SPRED1, STK32B, STX1A, SUMO2P1, SVIL2P, TANC2, TAP2, TBXAS1, TCERG1L,
TIGIT, TIMM8B, TJP2, TMEM151B, TMPOP2, TMT1B, TRPM8, TTC9, TUBBP1, UBTF, UGT3A2, ULBP2, ULBP3, UTRN, UTS2, VGLL3, ZBTB17, ZBTB20, ZFP28, ZFP91-CNTF, ZNF135, ZNF154, ZNF300, ZNF345, ZNF365,
ZNF439, ZNF44, ZNF502, ZNF540, ZNF544, ZNF568, ZNF573, ZNF607, ZNF626, ZNF667, ZNF671, ZNF701, ZNF724, ZNF736, ZNF737, ZNF804A, ZNF808, ZNF83, ZNF835, ZNF844, ZNF865, ZNF880, ZNHIT2, ZPR1, ZRSR2
